Silenced gene: BTBD18
Species: Homo sapiens
Database: CM4AI KOLF21J CRISPRi Gene Perturbation Atlas, Harmonizome

Up-regulated genes (240):
AARSD1, ABCA10, ADAM2, ADIRF, ALX4, AMFR, ANKH, ANKRD28, ANKRD40CL, ANXA2R, APOC2, ARMCX5-GPRASP2, ARMH2, ARSF, ASB9, AVPR1B, BMP3, BRINP3, BTC, C11orf58, C15orf62, C1QL4, C20orf144, C7, CABCOCO1,
CACNA1G, CATSPERH, CCN3, CD8B, CGB7, CH25H, CHRND, CIMAP1B, CIMAP1D, CIMIP6, CKMT1B, CLRN2, COXFA4, CPLX4, CRABP2, CREM, CXorf65, CYB5A, DEPDC5, DERPC, DIPK2A, DKK1, DRC7, DTNA, DYDC1,
EBF2, EDN3, EFCC1, EMP1, ENDOV, ENTHD1, EPB41L2, EXOSC9, FAM135B, FAM9C, FFAR4, FGD2, FGF17, FOXB1, FUT9, GGACT, GOLGA6L7, GOLGA8T, GPBAR1, GPT, GRM2, GSTA1, GTF2H5, GTF3C6, H2BC1,
HIGD1C, HK3, HRH4, HSD11B1, HSFX3, HYI, IFIT1B, IGF1, IGF2, IGFALS, IGSF21, IL25, INPP5B, IRF9, ISM2, JCHAIN, KANSL1, KATNAL2, KCNU1, KLF18, KLHDC7B, LAIR1, LAMTOR4, LCN12, LDHC,
LEPROT, LHX3, LMO3, LOXL4, LRG1, LRRN4CL, LTA, LTB4R2, LTF, LVRN, LY6H, LYZL6, MAGEC3, MAMDC4, MARVELD3, MBD3L3, MEPE, MOGAT3, MR1, MRLN, MS4A4E, MSH4, MSX1, MYOCOS, MZB1,
NDUFS6, NEUROD4, NKX6-2, NLRP8, NPPA, NRAP, NTN5, NYX, OCM2, OOSP1, OPALIN, OPN4, OR14A16, OR2A25, OR56A3, OR7A17, OTOF, PADI6, PAG1, PAGE4, PAPOLB, PAX2, PCARE, PCDHAC1, PCDHB11,
PCDHGA2, PCDHGA7, PCDHGB4, PGM5, PHF24, PHOSPHO1, PIGW, PIH1D2, PIP5K1C, PKDREJ, PLA2G1B, PLAAT4, PLCH2, PPY, PRLH, PROB1, PSORS1C1, RAB20, RAD51C, RAD9B, RASGRF1, RCCD1, RNASE11, RNF39, ROPN1L,
RORC, SAXO3, SAXO5, SERPINB5, SERTM2, SFR1, SFT2D2, SGCA, SMPD2, SPATA4, SPHK2, SQOR, SRARP, SSTR1, STING1, STK17B, STMN4, STX11, SUPT20HL2, SYNGR4, TACR2, TBC1D21, TBC1D28, TBC1D3I, TCIM,
TDRD6, TEX101, TFEC, TMCO2, TMEM235, TMPRSS5, TNFRSF21, TNR, TPBGL, TPPP, TREML1, TREML2, TREX2, TRIM22, TRPC5OS, TRPV4, TRPV5, TSPAN32, TTLL13, USH1G, UTS2B, VCX, VPS37C, VSIG10, VSIG10L2,
VSIR, VWA3A, VWA3B, WDR41, WFIKKN2, WNT9B, XPO4, ZDBF2, ZNF467, ZNF503, ZNF524, ZNF534, ZNF70, ZNF99, ZSCAN5B
